Organism: Homo sapiens
Source: Harmonizome dataset LINCS L1000 CMAP Signatures of Differentially Expressed Genes for Small Molecules
Set type: small molecule perturbation
Association: gene-small molecule associations by differential expression of gene following small molecule perturbation
Measurement: gene expression by L1000 assay

Increased expression (119):
- DEGS1 (delta 4-desaturase, sphingolipid 1)
- MIR22HG (MIR22 host gene)
- AHCY (adenosylhomocysteinase)
- AMFR (autocrine motility factor receptor)
- OLFM4 (olfactomedin 4)
- 1060P11.3
- OPHN1 (oligophrenin 1)
- ZCCHC24 (zinc finger CCHC-type containing 24)
- ADIPOQ (adiponectin, C1Q and collagen domain containing)
- CKB (creatine kinase B)
- PDE8B (phosphodiesterase 8B)
- NRGN (neurogranin)
- SEL1L3 (SEL1L family member 3)
- CCNB1IP1 (cyclin B1 interacting protein 1)
- G0S2 (G0/G1 switch 2)
- MAOA (monoamine oxidase A)
- GPNMB (glycoprotein nmb)
- ZBTB35 (zinc finger and BTB domain containing 35)
- TCEAL9 (transcription elongation factor A like 9)
- MT1E (metallothionein 1E)
- UBE2G2 (ubiquitin conjugating enzyme E2 G2)
- GRN (granulin precursor)
- EPHX1 (epoxide hydrolase 1)
- DHRS3 (dehydrogenase/reductase 3)
- PCSK6 (proprotein convertase subtilisin/kexin type 6)
- SCG2 (secretogranin II)
- STC1 (stanniocalcin 1)
- H2BC4 (H2B clustered histone 4)
- TIMM22 (translocase of inner mitochondrial membrane 22)
- SGK1 (serum/glucocorticoid regulated kinase 1)
- EGR1 (early growth response 1)
- KIAA0485
- SIK1 (salt inducible kinase 1)
- ALDOA (aldolase, fructose-bisphosphate A)
- CCR2 (C-C motif chemokine receptor 2)
- LDHB (lactate dehydrogenase B)
- WSB1 (WD repeat and SOCS box containing 1)
- ZMAT3 (zinc finger matrin-type 3)
- C2CD2L (C2CD2 like)
- HLA-B (major histocompatibility complex, class I, B)
- CCN2 (cellular communication network factor 2)
- TBC1D9B (TBC1 domain family member 9B)
- FAP (fibroblast activation protein alpha)
- SNHG32 (small nucleolar RNA host gene 32)
- CHERP (calcium homeostasis endoplasmic reticulum protein)
- HLA-C (major histocompatibility complex, class I, C)
- IDH2 (isocitrate dehydrogenase (NADP(+)) 2)
- PRKAR2B (protein kinase cAMP-dependent type II regulatory subunit beta)
- H1-2 (H1.2 linker histone, cluster member)
- HCAR3 (hydroxycarboxylic acid receptor 3)
- H2BC5 (H2B clustered histone 5)
- SHOX2 (SHOX homeobox 2)
- GNG11 (G protein subunit gamma 11)
- RSAD2 (radical S-adenosyl methionine domain containing 2)
- F2R (coagulation factor II thrombin receptor)
- H2BC12L (H2B clustered histone 12 like)
- LYN (LYN proto-oncogene, Src family tyrosine kinase)
- H2BC9 (H2B clustered histone 9)
- CHI3L1 (chitinase 3 like 1)
- DDX60 (DExD/H-box helicase 60)
- VLDLR (very low density lipoprotein receptor)
- POSTN (periostin)
- RHOBTB3 (Rho related BTB domain containing 3)
- CXCL9 (C-X-C motif chemokine ligand 9)
- TGFA (transforming growth factor alpha)
- H4C8 (H4 clustered histone 8)
- IGKV4-1 (immunoglobulin kappa variable 4-1)
- EPB41L3 (erythrocyte membrane protein band 4.1 like 3)
- CDKN1A (cyclin dependent kinase inhibitor 1A)
- PER2 (period circadian regulator 2)
- SCD5 (stearoyl-CoA desaturase 5)
- MS4A3 (membrane spanning 4-domains A3)
- HDAC9 (histone deacetylase 9)
- IGFBP7 (insulin like growth factor binding protein 7)
- H2BC7 (H2B clustered histone 7)
- XIST (X inactive specific transcript)
- PCBP2 (poly(rC) binding protein 2)
- FOLH1 (folate hydrolase 1)
- SMNDC1 (survival motor neuron domain containing 1)
- EFEMP1 (EGF-like fibulin extracellular matrix protein 1)
- CRISP3 (cysteine rich secretory protein 3)
- ASRGL1 (asparaginase and isoaspartyl peptidase 1)
- HEG1 (heart development protein with EGF like domains 1)
- MSX1 (msh homeobox 1)
- ADH1B (alcohol dehydrogenase 1B (class I), beta polypeptide)
- LOX (lysyl oxidase)
- CKAP4 (cytoskeleton associated protein 4)
- SFRP4 (secreted frizzled related protein 4)
- HLA-A (major histocompatibility complex, class I, A)
- CXCL8 (C-X-C motif chemokine ligand 8)
- SLC4A4 (solute carrier family 4 member 4)
- H2BC12 (H2B clustered histone 12)
- RAD9A (RAD9 checkpoint clamp component A)
- DEFA4 (defensin alpha 4)
- IL6R (interleukin 6 receptor)
- XAF1 (XIAP associated factor 1)
- AKR1B1 (aldo-keto reductase family 1 member B)
- SAT1 (spermidine/spermine N1-acetyltransferase 1)
- RPL31 (ribosomal protein L31)
- PCDH7 (protocadherin 7)
- TFPI2 (tissue factor pathway inhibitor 2)
- PLIN1 (perilipin 1)
- FHOD3 (formin homology 2 domain containing 3)
- RPL28 (ribosomal protein L28)
- KCNJ2 (potassium inwardly rectifying channel subfamily J member 2)
- EPAS1 (endothelial PAS domain protein 1)
- FHL1 (four and a half LIM domains 1)
- GPX1 (glutathione peroxidase 1)
- PTGS1 (prostaglandin-endoperoxide synthase 1)
- LAMP3 (lysosome associated membrane protein 3)
- HLA-E (major histocompatibility complex, class I, E)
- LIMCH1 (LIM and calponin homology domains 1)
- VTCN1 (V-set domain containing T cell activation inhibitor 1)
- CCL5 (C-C motif chemokine ligand 5)
- ZNF264 (zinc finger protein 264)
- GCLC (glutamate-cysteine ligase catalytic subunit)
- FAM171A1 (family with sequence similarity 171 member A1)
- CPD (carboxypeptidase D)
- BAG1 (BAG cochaperone 1)

Decreased expression (82):
- LXN (latexin)
- PEX3 (peroxisomal biogenesis factor 3)
- VGLL4 (vestigial like family member 4)
- ADGRG2 (adhesion G protein-coupled receptor G2)
- SCRG1 (stimulator of chondrogenesis 1)
- PSMG1 (proteasome assembly chaperone 1)
- CEACAM5 (CEA cell adhesion molecule 5)
- CGRRF1 (cell growth regulator with ring finger domain 1)
- NDC80 (NDC80 kinetochore complex component)
- VCAM1 (vascular cell adhesion molecule 1)
- NUP88 (nucleoporin 88)
- CEP15 (centrosomal protein 15)
- MREG (melanoregulin)
- FCGBP (Fc gamma binding protein)
- FGG (fibrinogen gamma chain)
- CD53 (CD53 molecule)
- PNP (purine nucleoside phosphorylase)
- MGP (matrix Gla protein)
- TACSTD2 (tumor associated calcium signal transducer 2)
- AMDHD2 (amidohydrolase domain containing 2)
- TPBG (trophoblast glycoprotein)
- CDKN3 (cyclin dependent kinase inhibitor 3)
- PTGDS (prostaglandin D2 synthase)
- PLN (phospholamban)
- EIF5 (eukaryotic translation initiation factor 5)
- CD9 (CD9 molecule)
- HSPA8 (heat shock protein family A (Hsp70) member 8)
- PAPOLA (poly(A) polymerase alpha)
- ECT2 (epithelial cell transforming 2)
- DHRS2 (dehydrogenase/reductase 2)
- TM9SF3 (transmembrane 9 superfamily member 3)
- ACD (ACD shelterin complex subunit and telomerase recruitment factor)
- HK1 (hexokinase 1)
- CALML3 (calmodulin like 3)
- BAMBI (BMP and activin membrane bound inhibitor)
- G3BP1 (G3BP stress granule assembly factor 1)
- LYPLA1 (lysophospholipase 1)
- TCP1 (t-complex 1)
- H2AZ2 (H2A.Z variant histone 2)
- EPHA3 (EPH receptor A3)
- CACYBP (calcyclin binding protein)
- CCNB2 (cyclin B2)
- SORL1 (sortilin related receptor 1)
- CCNC (cyclin C)
- USP7 (ubiquitin specific peptidase 7)
- PSMD10 (proteasome 26S subunit, non-ATPase 10)
- ZNF185 (zinc finger protein 185 with LIM domain)
- POLG2 (DNA polymerase gamma 2, accessory subunit)
- STAMBP (STAM binding protein)
- UBE2C (ubiquitin conjugating enzyme E2 C)
- KRT19 (keratin 19)
- PBK (PDZ binding kinase)
- CD24 (CD24 molecule)
- NRIP1 (nuclear receptor interacting protein 1)
- PRSS23 (serine protease 23)
- C2CD5 (C2 calcium dependent domain containing 5)
- MAL (mal, T cell differentiation protein (MAL blood group))
- APOBEC3B (apolipoprotein B mRNA editing enzyme catalytic subunit 3B)
- HPGD (15-hydroxyprostaglandin dehydrogenase)
- DCK (deoxycytidine kinase)
- PCNA (proliferating cell nuclear antigen)
- GINS2 (GINS complex subunit 2)
- PDGFC (platelet derived growth factor C)
- PSCA (prostate stem cell antigen)
- TM4SF1 (transmembrane 4 L six family member 1)
- POLE2 (DNA polymerase epsilon 2, accessory subunit)
- SPINK1 (serine peptidase inhibitor Kazal type 1)
- TIMM9 (translocase of inner mitochondrial membrane 9)
- DCN (decorin)
- MRPL18 (mitochondrial ribosomal protein L18)
- CRYBG1 (crystallin beta-gamma domain containing 1)
- RAD51C (RAD51 paralog C)
- LBR (lamin B receptor)
- SYNCRIP (synaptotagmin binding cytoplasmic RNA interacting protein)
- TBL1XR1 (TBL1X/Y related 1)
- IVNS1ABP (influenza virus NS1A binding protein)
- TOP2A (DNA topoisomerase II alpha)
- SMS (spermine synthase)
- FGB (fibrinogen beta chain)
- DSTN (destrin, actin depolymerizing factor)
- SOX4 (SRY-box transcription factor 4)
- DLK1 (delta like non-canonical Notch ligand 1)

Gene set: BRD-K53417444_OTSSP167_MCF7_24_h_0.04_um
